# CPC014 VCAP 6H-ei-346-10.0

Organism: Homo sapiens
Source: Enrichr library LINCS L1000 Chem Pert
Set type: genes differentially expressed after treatment with a drug or compound
Resource: https://clue.io/

Up-regulated or higher (41):
- ARHGAP35 (Rho GTPase activating protein 35)
- CPA4 (carboxypeptidase A4)
- EFNB1 (ephrin B1)
- DSC2 (desmocollin 2)
- PGGHG (protein-glucosylgalactosylhydroxylysine glucosidase)
- TJP1 (tight junction protein 1)
- CACTIN (cactin, spliceosome C complex subunit)
- PTGDR (prostaglandin D2 receptor)
- MNAT1 (MNAT1 component of CDK activating kinase)
- JUN (Jun proto-oncogene, AP-1 transcription factor subunit)
- VCAN (versican)
- TPM1 (tropomyosin 1)
- EDA (ectodysplasin A)
- AKR1C2 (aldo-keto reductase family 1 member C2)
- LOC100508797
- ZNF132 (zinc finger protein 132)
- ASRGL1 (asparaginase and isoaspartyl peptidase 1)
- PPP1R7 (protein phosphatase 1 regulatory subunit 7)
- REX1BD (required for excision 1-B domain containing)
- LAMB4 (laminin subunit beta 4)
- RBM15B (RNA binding motif protein 15B)
- FDFT1 (farnesyl-diphosphate farnesyltransferase 1)
- CREB1 (cAMP responsive element binding protein 1)
- DHX9 (DExH-box helicase 9)
- ACTG1 (actin gamma 1)
- ATXN10 (ataxin 10)
- SIKE1 (suppressor of IKBKE 1)
- IFT81 (intraflagellar transport 81)
- CSHL1 (chorionic somatomammotropin hormone like 1)
- PRKAG2 (protein kinase AMP-activated non-catalytic subunit gamma 2)
- C2CD5 (C2 calcium dependent domain containing 5)
- FSCN1 (fascin actin-bundling protein 1)
- ASMT (acetylserotonin O-methyltransferase)
- RRP8 (ribosomal RNA processing 8)
- PDLIM1 (PDZ and LIM domain 1)
- DNAJC6 (DnaJ heat shock protein family (Hsp40) member C6)
- FBXO9 (F-box protein 9)
- GNAT1 (G protein subunit alpha transducin 1)
- ADD3 (adducin 3)
- DNMT3L (DNA methyltransferase 3 like)
- CDC14A (cell division cycle 14A)

Down-regulated or lower (7):
IL12A, OR10J1, TARBP1, ATXN2L, AURKA, GAPDH, MELK
